BRD-K49865102_PD-0325901_MDAMB231_3_h_0.04_um
Homo sapiens, Harmonizome dataset LINCS L1000 CMAP Signatures of Differentially Expressed Genes for Small Molecules

Set type: small molecule perturbation
Association: gene-small molecule associations by differential expression of gene following small molecule perturbation
Measurement: gene expression by L1000 assay

Increased expression (79):
- 1060P11.3
- ACTA1 (actin alpha 1, skeletal muscle)
- ADAMDEC1 (ADAM like decysin 1)
- ADIRF (adipogenesis regulatory factor)
- AKR1C3 (aldo-keto reductase family 1 member C3)
- ALDH1A1 (aldehyde dehydrogenase 1 family member A1)
- BAMBI (BMP and activin membrane bound inhibitor)
- BASP1 (brain abundant membrane attached signal protein 1)
- CDH1 (cadherin 1)
- CDH3 (cadherin 3)
- CDKN1B (cyclin dependent kinase inhibitor 1B)
- CHRDL1 (chordin like 1)
- CKM (creatine kinase, M-type)
- COQ8A (coenzyme Q8A)
- COX7A1 (cytochrome c oxidase subunit 7A1)
- CXCL10 (C-X-C motif chemokine ligand 10)
- CXCL5 (C-X-C motif chemokine ligand 5)
- DAB2 (DAB adaptor protein 2)
- DACH1 (dachshund family transcription factor 1)
- DDX3Y (DEAD-box helicase 3 Y-linked)
- EGFR (epidermal growth factor receptor)
- EIF1AY (eukaryotic translation initiation factor 1A Y-linked)
- EIF5A (eukaryotic translation initiation factor 5A)
- ENPP2 (ectonucleotide pyrophosphatase/phosphodiesterase 2)
- FAM107A (family with sequence similarity 107 member A)
- FBLN1 (fibulin 1)
- FCGBP (Fc gamma binding protein)
- FHL1 (four and a half LIM domains 1)
- GAS1 (growth arrest specific 1)
- GATA3 (GATA binding protein 3)
- GATA6 (GATA binding protein 6)
- GATM (glycine amidinotransferase)
- GBP1 (guanylate binding protein 1)
- GJA1 (gap junction protein alpha 1)
- GREM1 (gremlin 1, DAN family BMP antagonist)
- HSDL2 (hydroxysteroid dehydrogenase like 2)
- HSPB7 (heat shock protein family B (small) member 7)
- IDO1 (indoleamine 2,3-dioxygenase 1)
- IFI27 (interferon alpha inducible protein 27)
- IGF1R (insulin like growth factor 1 receptor)
- IGFBP5 (insulin like growth factor binding protein 5)
- ITM2C (integral membrane protein 2C)
- JCHAIN (joining chain of multimeric IgA and IgM)
- KCNK1 (potassium two pore domain channel subfamily K member 1)
- KDM5D (lysine demethylase 5D)
- KLF4 (KLF transcription factor 4)
- KLHL41 (kelch like family member 41)
- KRT5 (keratin 5)
- LRRC17 (leucine rich repeat containing 17)
- MAP7 (microtubule associated protein 7)
- MKNK2 (MAPK interacting serine/threonine kinase 2)
- MUC2 (mucin 2, oligomeric mucus/gel-forming)
- MXI1 (MAX interactor 1, dimerization protein)
- MYBPC1 (myosin binding protein C1)
- MYL2 (myosin light chain 2)
- NRIP1 (nuclear receptor interacting protein 1)
- NUPR1 (nuclear protein 1, transcriptional regulator)
- PAK1 (p21 (RAC1) activated kinase 1)
- PLPP1 (phospholipid phosphatase 1)
- PLPP3 (phospholipid phosphatase 3)
- PLS1 (plastin 1)
- PTN (pleiotrophin)
- RCAN2 (regulator of calcineurin 2)
- RGS1 (regulator of G protein signaling 1)
- RPS4Y1 (ribosomal protein S4 Y-linked 1)
- SCGB1D2 (secretoglobin family 1D member 2)
- SCGB2A1 (secretoglobin family 2A member 1)
- SELENOP (selenoprotein P)
- SLC2A10 (solute carrier family 2 member 10)
- SLN (sarcolipin)
- SPINK1 (serine peptidase inhibitor Kazal type 1)
- SULF1 (sulfatase 1)
- TMEM176B (transmembrane protein 176B)
- TPM1 (tropomyosin 1)
- TRIM29 (tripartite motif containing 29)
- TTN (titin)
- TWIST1 (twist family bHLH transcription factor 1)
- VAV3 (vav guanine nucleotide exchange factor 3)
- WNT5A (Wnt family member 5A)

Decreased expression (89):
- KRT19 (keratin 19)
- OSMR (oncostatin M receptor)
- SSBP2 (single stranded DNA binding protein 2)
- DUSP4 (dual specificity phosphatase 4)
- STMN2 (stathmin 2)
- HPCAL1 (hippocalcin like 1)
- MAP1B (microtubule associated protein 1B)
- RGCC (regulator of cell cycle)
- SHB (SH2 domain containing adaptor protein B)
- ZFP36L1 (ZFP36 like 1 zinc finger CCCH-type)
- SPP1 (secreted phosphoprotein 1)
- LAMB3 (laminin subunit beta 3)
- CD164 (CD164 molecule)
- HBEGF (heparin binding EGF like growth factor)
- LTF (lactotransferrin)
- BEX1 (brain expressed X-linked 1)
- CA2 (carbonic anhydrase 2)
- RELN (reelin)
- PLAUR (plasminogen activator, urokinase receptor)
- SORL1 (sortilin related receptor 1)
- IER3 (immediate early response 3)
- CPE (carboxypeptidase E)
- DUSP6 (dual specificity phosphatase 6)
- ADRB2 (adrenoceptor beta 2)
- SPRY1 (sprouty RTK signaling antagonist 1)
- SLC35G2 (solute carrier family 35 member G2)
- NR4A2 (nuclear receptor subfamily 4 group A member 2)
- SCGB2A2 (secretoglobin family 2A member 2)
- G0S2 (G0/G1 switch 2)
- SOX9 (SRY-box transcription factor 9)
- GCH1 (GTP cyclohydrolase 1)
- TESC (tescalcin)
- STX1A (syntaxin 1A)
- PLAT (plasminogen activator, tissue type)
- MICAL2 (microtubule associated monooxygenase, calponin and LIM domain containing 2)
- IGF2BP3 (insulin like growth factor 2 mRNA binding protein 3)
- CLDN1 (claudin 1)
- PROM1 (prominin 1)
- GNAI1 (G protein subunit alpha i1)
- SPRY4 (sprouty RTK signaling antagonist 4)
- HMGA2 (high mobility group AT-hook 2)
- PEG10 (paternally expressed 10)
- RRM2 (ribonucleotide reductase regulatory subunit M2)
- NELL2 (neural EGFL like 2)
- NRGN (neurogranin)
- PDE4B (phosphodiesterase 4B)
- RBP1 (retinol binding protein 1)
- ODC1 (ornithine decarboxylase 1)
- SAT1 (spermidine/spermine N1-acetyltransferase 1)
- TBX2 (T-box transcription factor 2)
- EREG (epiregulin)
- ID4 (inhibitor of DNA binding 4)
- SLC5A6 (solute carrier family 5 member 6)
- FOSL1 (FOS like 1, AP-1 transcription factor subunit)
- CCN2 (cellular communication network factor 2)
- PFKFB3 (6-phosphofructo-2-kinase/fructose-2,6-biphosphatase 3)
- TACSTD2 (tumor associated calcium signal transducer 2)
- SMURF2 (SMAD specific E3 ubiquitin protein ligase 2)
- TM4SF1 (transmembrane 4 L six family member 1)
- SYT1 (synaptotagmin 1)
- CXCL1 (C-X-C motif chemokine ligand 1)
- LDLR (low density lipoprotein receptor)
- PHLDA1 (pleckstrin homology like domain family A member 1)
- NGRN (neugrin, neurite outgrowth associated)
- GAL (galanin and GMAP prepropeptide)
- LIF (LIF interleukin 6 family cytokine)
- CDCP1 (CUB domain containing protein 1)
- ITPRID2 (ITPR interacting domain containing 2)
- DNAJC6 (DnaJ heat shock protein family (Hsp40) member C6)
- PEX11A (peroxisomal biogenesis factor 11 alpha)
- ABHD2 (abhydrolase domain containing 2, acylglycerol lipase)
- TRIB2 (tribbles pseudokinase 2)
- PRNP (prion protein (Kanno blood group))
- TFPI2 (tissue factor pathway inhibitor 2)
- MYC (MYC proto-oncogene, bHLH transcription factor)
- UCP2 (uncoupling protein 2)
- DUSP5 (dual specificity phosphatase 5)
- S100A12 (S100 calcium binding protein A12)
- ENC1 (ectodermal-neural cortex 1)
- PRG2 (proteoglycan 2, pro eosinophil major basic protein)
- TGFA (transforming growth factor alpha)
- EPHA2 (EPH receptor A2)
- STEAP3 (STEAP3 metalloreductase)
- TCN1 (transcobalamin 1)
- CCND1 (cyclin D1)
- SNAP25 (synaptosome associated protein 25)
- CHGB (chromogranin B)
- AREG (amphiregulin)
- ADO (2-aminoethanethiol dioxygenase)
